Gene set: CPC007 A375 6H-t5247673-10.0
Species: Homo sapiens
Database: Enrichr library LINCS L1000 Chem Pert
Set type: genes differentially expressed after treatment with a drug or compound
Resource: https://clue.io/

Up-regulated or higher (54):
ITGB5, ZNF84, CRTC3, MBNL2, UBE2C, PTK2B, MNAT1, DCUN1D4, ZNF93, FUBP1, DNAJA3, ARID5B, TFDP2, ALDOB, LOXL1, SMC1A, NDUFA13, CDHR1, ZNRF4, C5, ERLIN1, TMEM258, CRY2, ZPBP, HSPH1,
AMZ2, IGHM, ZRSR2, ETF1, ZNF839, NR0B2, SYNGR3, POLR1HASP, POLB, ZNF586, HSP90B1, ADCK2, CLN3, PTPRF, ZP2, FSTL3, CCR3, NR0B1, RFX1, AGL, C6orf47, DTL, DAPK1, PTMA, C6orf62,
MELK, POLD4, COPZ2, ZNHIT1

Down-regulated or lower (43):
- ADAMTS8 (ADAM metallopeptidase with thrombospondin type 1 motif 8)
- ANGEL2 (angel homolog 2)
- AOX1 (aldehyde oxidase 1)
- AP1S1 (adaptor related protein complex 1 subunit sigma 1)
- ARHGAP33 (Rho GTPase activating protein 33)
- ASF1B (anti-silencing function 1B histone chaperone)
- ASMT (acetylserotonin O-methyltransferase)
- ATP6V1D (ATPase H+ transporting V1 subunit D)
- ATXN2L (ataxin 2 like)
- BCLAF1 (BCL2 associated transcription factor 1)
- CACYBP (calcyclin binding protein)
- CCL18 (C-C motif chemokine ligand 18)
- CDC14B (cell division cycle 14B)
- CHCHD7 (coiled-coil-helix-coiled-coil-helix domain containing 7)
- CLN3 (CLN3 lysosomal/endosomal transmembrane protein, battenin)
- CNIH1 (cornichon family member 1)
- COL5A1 (collagen type V alpha 1 chain)
- COMT (catechol-O-methyltransferase)
- COQ8A (coenzyme Q8A)
- CREBBP (CREB binding lysine acetyltransferase)
- DDR2 (discoidin domain receptor tyrosine kinase 2)
- DKK3 (dickkopf Wnt signaling pathway inhibitor 3)
- DPF2 (double PHD fingers 2)
- DSN1 (DSN1 component of MIS12 kinetochore complex)
- EBP (EBP cholestenol delta-isomerase)
- FERMT2 (FERM domain containing kindlin 2)
- FSD1 (fibronectin type III and SPRY domain containing 1)
- HBB (hemoglobin subunit beta)
- IGFALS (insulin like growth factor binding protein acid labile subunit)
- KDM3A (lysine demethylase 3A)
- LMO4 (LIM domain only 4)
- LSR (lipolysis stimulated lipoprotein receptor)
- MTCL1 (microtubule crosslinking factor 1)
- NUBP2 (NUBP iron-sulfur cluster assembly factor 2, cytosolic)
- RBM6 (RNA binding motif protein 6)
- REEP4 (receptor accessory protein 4)
- SKIC2 (SKI2 subunit of superkiller complex)
- TAF6 (TATA-box binding protein associated factor 6)
- TBPL1 (TATA-box binding protein like 1)
- TDRD3 (tudor domain containing 3)
- VAMP3 (vesicle associated membrane protein 3)
- ZNF148 (zinc finger protein 148)
- ZNF821 (zinc finger protein 821)
